Organism: Homo sapiens
Source: Harmonizome dataset Tahoe Therapeutics Tahoe 100M Perturbation Atlas
Set type: drug perturbation
Association: gene-drug perturbation associations by differential expression of gene following drug perturbation
Measurement: gene expression by RNA-seq

Increased expression (100):
SEMA3A, EEF2, FRMD6, SRRM2, NAV3, MCL1, ABL2, NAV2, ASAP1, ACTG1, EXT1, HDAC9, DGKI, JMJD1C, FRMD4A, RPL3, GBE1, AGAP1, ARHGAP22, POTEF, P4HB, FLNA, SAMD4A, NABP1, ERC1,
DLC1, HIVEP2, ITPR3, FLNB, HMGA2, RPL37A, PBX3, LPP, ZSWIM6, IMMP2L, ZNF438, EXOC4, LOC112694756, PRRC2B, RPS2, ENO1, UAP1, SQSTM1, SPTAN1, EEF1A1, EEF1G, KMT2C, PGK1, GPATCH2L, DSCAM,
FNDC3B, PHC2, EGR1, MCTP1, FAM91A1, APLP2, BNC2, CRIM1, EIF4B, CREB5, RPL11, CTIF, IQCJ-SCHIP1, TTR, RPS12, HSPA8, FNIP1, PTK2, ASPH, SND1, ENO2, ACTN1, CAPRIN2, ANKRD17, SMTN,
RPL27, GAPDH, NFAT5, PRKCE, SHC1, GLRX, RAD51B, RPSA, CALD1, PRRC2A, SEC31A, KDM6A, SMG6, KIF1B, PCNX4, ARHGEF28, RB1CC1, UBR4, MYH9, MAPKAP1, HERC4, HLA-A, PCBP2, MBD5, PPP3CA

Decreased expression (100):
- MT2A (metallothionein 2A)
- HSPA5 (heat shock protein family A (Hsp70) member 5)
- PTMA (prothymosin alpha)
- RPLP1 (ribosomal protein lateral stalk subunit P1)
- RAD21 (RAD21 cohesin complex component)
- RPLP0 (ribosomal protein lateral stalk subunit P0)
- TMSB10 (thymosin beta 10)
- IFI16 (interferon gamma inducible protein 16)
- RPS24 (ribosomal protein S24)
- HNRNPU (heterogeneous nuclear ribonucleoprotein U)
- RPL23 (ribosomal protein L23)
- C2CD2 (C2 calcium dependent domain containing 2)
- RPS21 (ribosomal protein S21)
- MTDH (metadherin)
- ERO1A (endoplasmic reticulum oxidoreductase 1 alpha)
- HSPD1 (heat shock protein family D (Hsp60) member 1)
- RPL36 (ribosomal protein L36)
- AHNAK (AHNAK nucleoprotein)
- SMURF2 (SMAD specific E3 ubiquitin protein ligase 2)
- RPL7 (ribosomal protein L7)
- GARS1 (glycyl-tRNA synthetase 1)
- RPL34 (ribosomal protein L34)
- SLC25A36 (solute carrier family 25 member 36)
- TPX2 (TPX2 microtubule nucleation factor)
- CALM2 (calmodulin 2)
- TAF1D (TATA-box binding protein associated factor, RNA polymerase I subunit D)
- GNAS (GNAS complex locus)
- MT1X (metallothionein 1X)
- USP3 (ubiquitin specific peptidase 3)
- MATR3 (matrin 3)
- DNAJA1 (DnaJ heat shock protein family (Hsp40) member A1)
- NAP1L1 (nucleosome assembly protein 1 like 1)
- NPM1 (nucleophosmin 1)
- PTGES3 (prostaglandin E synthase 3)
- S100A9 (S100 calcium binding protein A9)
- HMGB2 (high mobility group box 2)
- EIF3E (eukaryotic translation initiation factor 3 subunit E)
- NAMPT (nicotinamide phosphoribosyltransferase)
- RPL32 (ribosomal protein L32)
- KDM3A (lysine demethylase 3A)
- BHLHE40 (basic helix-loop-helix family member e40)
- MARCHF6 (membrane associated ring-CH-type finger 6)
- DEK (DEK proto-oncogene)
- HSP90B1 (heat shock protein 90 beta family member 1)
- PABPC1 (poly(A) binding protein cytoplasmic 1)
- RPLP2 (ribosomal protein lateral stalk subunit P2)
- RPL12 (ribosomal protein L12)
- RBL1 (RB transcriptional corepressor like 1)
- HNRNPA2B1 (heterogeneous nuclear ribonucleoprotein A2/B1)
- RRBP1 (ribosome binding protein 1)
- RAB6A (RAB6A, member RAS oncogene family)
- NOP58 (NOP58 ribonucleoprotein)
- RPL8 (ribosomal protein L8)
- TPM4 (tropomyosin 4)
- FAM162A (family with sequence similarity 162 member A)
- SF3B2 (splicing factor 3b subunit 2)
- HACD3 (3-hydroxyacyl-CoA dehydratase 3)
- RPS5 (ribosomal protein S5)
- HMGB1 (high mobility group box 1)
- HSP90AA1 (heat shock protein 90 alpha family class A member 1)
- RSL1D1 (ribosomal L1 domain containing 1)
- RPL14 (ribosomal protein L14)
- RPS19 (ribosomal protein S19)
- CBX3 (chromobox 3)
- SSR3 (signal sequence receptor subunit 3)
- NAP1L4 (nucleosome assembly protein 1 like 4)
- HIF1A (hypoxia inducible factor 1 subunit alpha)
- ZFP36L1 (ZFP36 like 1 zinc finger CCCH-type)
- KPNB1 (karyopherin subunit beta 1)
- MAP3K2 (mitogen-activated protein kinase kinase kinase 2)
- CAPZA1 (capping actin protein of muscle Z-line subunit alpha 1)
- EIF2AK2 (eukaryotic translation initiation factor 2 alpha kinase 2)
- STAU1 (staufen double-stranded RNA binding protein 1)
- RPL18 (ribosomal protein L18)
- RPL26 (ribosomal protein L26)
- PSMD14 (proteasome 26S subunit, non-ATPase 14)
- BDP1 (BDP1 general transcription factor IIIB subunit)
- ERC2 (ELKS/RAB6-interacting/CAST family member 2)
- CANX (calnexin)
- PABPN1 (poly(A) binding protein nuclear 1)
- RPL35A (ribosomal protein L35a)
- RPS6 (ribosomal protein S6)
- S100A10 (S100 calcium binding protein A10)
- ARL6IP1 (ARL6 interacting reticulophagy regulator 1)
- BIRC3 (baculoviral IAP repeat containing 3)
- KRR1 (KRR1 small subunit processome component)
- CHD1 (chromodomain helicase DNA binding protein 1)
- NUCKS1 (nuclear casein kinase and cyclin dependent kinase substrate 1)
- BST2 (bone marrow stromal cell antigen 2)
- MAP4 (microtubule associated protein 4)
- NEMF (nuclear export mediator factor)
- SEPTIN7 (septin 7)
- TKT (transketolase)
- YBX1 (Y-box binding protein 1)
- NPR2 (natriuretic peptide receptor 2)
- UPP1 (uridine phosphorylase 1)
- FTL (ferritin light chain)
- WDR45B (WD repeat domain 45B)
- GOLM2 (golgi membrane protein 2)
- TASP1 (taspase 1)

Gene set: Dimethyl fumarate_RKO
Dimethyl fumarate perturbation in RKO cell line (Tahoe Therapeutics)
